Organism: Homo sapiens
Source: Enrichr library LINCS L1000 Chem Pert
Set type: genes differentially expressed after treatment with a drug or compound
Resource: https://clue.io/

Up-regulated or higher (85):
- AASS (aminoadipate-semialdehyde synthase)
- ABCC6 (ATP binding cassette subfamily C member 6)
- ACTN1 (actinin alpha 1)
- ADAR (adenosine deaminase RNA specific)
- ADRA1A (adrenoceptor alpha 1A)
- AGO2 (argonaute RISC catalytic component 2)
- ANKRD10 (ankyrin repeat domain 10)
- ANKRD27 (ankyrin repeat domain 27)
- ASCL3 (achaete-scute family bHLH transcription factor 3)
- ATP2B1 (ATPase plasma membrane Ca2+ transporting 1)
- BCKDK (branched chain keto acid dehydrogenase kinase)
- BCL10 (BCL10 immune signaling adaptor)
- BCL7C (BAF chromatin remodeling complex subunit BCL7C)
- BMP3 (bone morphogenetic protein 3)
- CA4 (carbonic anhydrase 4)
- CALU (calumenin)
- CAPRIN1 (cell cycle associated protein 1)
- CAPZA2 (capping actin protein of muscle Z-line subunit alpha 2)
- CAT (catalase)
- CCND2 (cyclin D2)
- CD244 (CD244 molecule)
- CD81 (CD81 molecule)
- CDC20 (cell division cycle 20)
- CLN3 (CLN3 lysosomal/endosomal transmembrane protein, battenin)
- CLOCK (clock circadian regulator)
- COPZ2 (coat protein complex I subunit zeta 2)
- CTTN (cortactin)
- DDX28 (DEAD-box helicase 28)
- DENR (density regulated re-initiation and release factor)
- DIPK1A (divergent protein kinase domain 1A)
- DKFZP434A062 (uncharacterized LOC26102)
- DLEC1 (DLEC1 cilia and flagella associated protein)
- DPYSL3 (dihydropyrimidinase like 3)
- DTNA (dystrobrevin alpha)
- EFNA5 (ephrin A5)
- EI24 (EI24 autophagy associated transmembrane protein)
- ENTREP3 (endosomal transmembrane epsin interactor 3)
- ERAP1 (endoplasmic reticulum aminopeptidase 1)
- ERLIN1 (ER lipid raft associated 1)
- ETV2 (ETS variant transcription factor 2)
- FAM149B1 (family with sequence similarity 149 member B1)
- FAM153A (family with sequence similarity 153 member A)
- FCGBP (Fc gamma binding protein)
- FRY (FRY microtubule binding protein)
- FTSJ1 (FtsJ RNA 2'-O-methyltransferase 1)
- GRIK1 (glutamate ionotropic receptor kainate type subunit 1)
- HAVCR1 (hepatitis A virus cellular receptor 1)
- HDAC6 (histone deacetylase 6)
- HEBP1 (heme binding protein 1)
- HOMER2 (homer scaffold protein 2)
- HOXD1 (homeobox D1)
- IFT122 (intraflagellar transport 122)
- IGF2BP2 (insulin like growth factor 2 mRNA binding protein 2)
- IL13RA1 (interleukin 13 receptor subunit alpha 1)
- IL16 (interleukin 16)
- IMPDH1 (inosine monophosphate dehydrogenase 1)
- IPO9 (importin 9)
- ITPR1 (inositol 1,4,5-trisphosphate receptor type 1)
- IVNS1ABP (influenza virus NS1A binding protein)
- LOX (lysyl oxidase)
- MAP7D3 (MAP7 domain containing 3)
- MLEC (malectin)
- MPZL1 (myelin protein zero like 1)
- NALF2 (NALCN channel auxiliary factor 2)
- NEMP1 (nuclear envelope integral membrane protein 1)
- NR0B2 (nuclear receptor subfamily 0 group B member 2)
- OGFOD3 (2-oxoglutarate and iron dependent oxygenase domain containing 3)
- OGT (O-linked N-acetylglucosamine (GlcNAc) transferase)
- PIGH (phosphatidylinositol glycan anchor biosynthesis class H)
- PMAIP1 (phorbol-12-myristate-13-acetate-induced protein 1)
- RAB3GAP2 (RAB3 GTPase activating non-catalytic protein subunit 2)
- SIGLEC8 (sialic acid binding Ig like lectin 8)
- SLC19A4P (solute carrier family 19 member 4, pseudogene)
- SPICE1 (spindle and centriole associated protein 1)
- SYK (spleen associated tyrosine kinase)
- TAF1A (TATA-box binding protein associated factor, RNA polymerase I subunit A)
- TAPBPL (TAP binding protein like)
- TBC1D1 (TBC1 domain family member 1)
- TMEM63A (transmembrane protein 63A)
- TOMM70 (translocase of outer mitochondrial membrane 70)
- TSPAN3 (tetraspanin 3)
- VAPB (VAMP associated protein B and C)
- WASHC3 (WASH complex subunit 3)
- ZC2HC1C (zinc finger C2HC-type containing 1C)
- ZNF821 (zinc finger protein 821)

Down-regulated or lower (140):
- DLK2 (delta like non-canonical Notch ligand 2)
- ATG4B (autophagy related 4B cysteine peptidase)
- GABBR2 (gamma-aminobutyric acid type B receptor subunit 2)
- CPNE3 (copine 3)
- CLEC16A (C-type lectin domain containing 16A)
- AOX1 (aldehyde oxidase 1)
- CENPC (centromere protein C)
- ACSBG1 (acyl-CoA synthetase bubblegum family member 1)
- DYNC2LI1 (dynein cytoplasmic 2 light intermediate chain 1)
- CYP1A1 (cytochrome P450 family 1 subfamily A member 1)
- SERPINB13 (serpin family B member 13)
- GH1 (growth hormone 1)
- ABHD6 (abhydrolase domain containing 6, acylglycerol lipase)
- RUVBL1 (RuvB like AAA ATPase 1)
- ACKR4 (atypical chemokine receptor 4)
- SDHAF3 (succinate dehydrogenase complex assembly factor 3)
- RPA1 (replication protein A1)
- CHKA (choline kinase alpha)
- CRB1 (crumbs cell polarity complex component 1)
- HSPA1A (heat shock protein family A (Hsp70) member 1A)
- CYP3A43 (cytochrome P450 family 3 subfamily A member 43)
- HLA-DRA (major histocompatibility complex, class II, DR alpha)
- DHRS9 (dehydrogenase/reductase 9)
- DAG1 (dystroglycan 1)
- DOCK9 (dedicator of cytokinesis 9)
- COPB2 (coat protein complex I subunit beta 2)
- CETN3 (centrin 3)
- CTNNA1 (catenin alpha 1)
- FPGT (fucose-1-phosphate guanylyltransferase)
- PRX (periaxin)
- PCNX4 (pecanex 4)
- ZSCAN16 (zinc finger and SCAN domain containing 16)
- REEP4 (receptor accessory protein 4)
- CCDC85B (coiled-coil domain containing 85B)
- NPEPL1 (aminopeptidase like 1)
- ARPP19 (cAMP regulated phosphoprotein 19)
- ZRSR2 (zinc finger CCCH-type, RNA binding motif and serine/arginine rich 2)
- C19orf53 (chromosome 19 open reading frame 53)
- TDRD3 (tudor domain containing 3)
- BSPRY (B-box and SPRY domain containing)
- CRY2 (cryptochrome circadian regulator 2)
- MTERF3 (mitochondrial transcription termination factor 3)
- DPF2 (double PHD fingers 2)
- HFE (homeostatic iron regulator)
- GOSR2 (golgi SNAP receptor complex member 2)
- FRS3 (fibroblast growth factor receptor substrate 3)
- NRP1 (neuropilin 1)
- HSPH1 (heat shock protein family H (Hsp110) member 1)
- ZPBP (zona pellucida binding protein)
- EYA2 (EYA transcriptional coactivator and phosphatase 2)
- ZBTB3 (zinc finger and BTB domain containing 3)
- MRM1 (mitochondrial rRNA methyltransferase 1)
- CD164 (CD164 molecule)
- ITGA8 (integrin subunit alpha 8)
- CDC14B (cell division cycle 14B)
- AKR1C1 (aldo-keto reductase family 1 member C1)
- CYB5B (cytochrome b5 type B)
- CES2 (carboxylesterase 2)
- DDR2 (discoidin domain receptor tyrosine kinase 2)
- EEF1D (eukaryotic translation elongation factor 1 delta)
- SLC35F6 (solute carrier family 35 member F6)
- GGA1 (golgi associated, gamma adaptin ear containing, ARF binding protein 1)
- ARHGAP35 (Rho GTPase activating protein 35)
- SMG7-AS1 (SMG7 antisense RNA 1)
- CCDC25 (coiled-coil domain containing 25)
- ATP7A (ATPase copper transporting alpha)
- ZYX (zyxin)
- IGFBP1 (insulin like growth factor binding protein 1)
- CNTNAP1 (contactin associated protein 1)
- CNGB1 (cyclic nucleotide gated channel subunit beta 1)
- NQO2 (N-ribosyldihydronicotinamide:quinone dehydrogenase 2)
- ZNHIT2 (zinc finger HIT-type containing 2)
- DNAJC9 (DnaJ heat shock protein family (Hsp40) member C9)
- DBR1 (debranching RNA lariats 1)
- TENT4A (terminal nucleotidyltransferase 4A)
- DNAJB1 (DnaJ heat shock protein family (Hsp40) member B1)
- FLAD1 (flavin adenine dinucleotide synthetase 1)
- ZNF79 (zinc finger protein 79)
- VCAN (versican)
- ABHD5 (abhydrolase domain containing 5, lysophosphatidic acid acyltransferase)
- NOTCH1 (notch receptor 1)
- ZNF787 (zinc finger protein 787)
- ALMS1 (ALMS1 centrosome and basal body associated protein)
- ZNHIT1 (zinc finger HIT-type containing 1)
- TMEM267 (transmembrane protein 267)
- ADAMTS7 (ADAM metallopeptidase with thrombospondin type 1 motif 7)
- RRP8 (ribosomal RNA processing 8)
- GZMB (granzyme B)
- ZSCAN12 (zinc finger and SCAN domain containing 12)
- GART (phosphoribosylglycinamide formyltransferase, phosphoribosylglycinamide synthetase, phosphoribosylaminoimidazole synthetase)
- CSF2RA (colony stimulating factor 2 receptor subunit alpha)
- MELK (maternal embryonic leucine zipper kinase)
- APOBEC3F (apolipoprotein B mRNA editing enzyme catalytic subunit 3F)
- ATP6V0A2 (ATPase H+ transporting V0 subunit a2)
- IGHM (immunoglobulin heavy constant mu)
- AKAP13 (A-kinase anchoring protein 13)
- DHX9 (DExH-box helicase 9)
- ACAA1 (acetyl-CoA acyltransferase 1)
- COPE (coat protein complex I subunit epsilon)
- BDH1 (3-hydroxybutyrate dehydrogenase 1)
- FRZB (frizzled related protein)
- MACF1 (microtubule actin crosslinking factor 1)
- PKLR (pyruvate kinase L/R)
- ZNF783 (zinc finger protein 783)
- BACE2 (beta-secretase 2)
- CRISP3 (cysteine rich secretory protein 3)
- SUZ12 (SUZ12 polycomb repressive complex 2 subunit)
- CEMP1 (cementum protein 1)
- RREB1 (ras responsive element binding protein 1)
- SMNDC1 (survival motor neuron domain containing 1)
- CHRD (chordin)
- PRDX3 (peroxiredoxin 3)
- BLK (BLK proto-oncogene, Src family tyrosine kinase)
- CMPK1 (cytidine/uridine monophosphate kinase 1)
- ZNHIT6 (zinc finger HIT-type containing 6)
- CALU (calumenin)
- PSMG1 (proteasome assembly chaperone 1)
- GFPT1 (glutamine--fructose-6-phosphate transaminase 1)
- AJAP1 (adherens junctions associated protein 1)
- SPINK2 (serine peptidase inhibitor Kazal type 2)
- ATP5PF (ATP synthase peripheral stalk subunit F6)
- GAR1 (GAR1 ribonucleoprotein)
- ZZEF1 (zinc finger ZZ-type and EF-hand domain containing 1)
- RPL39L (ribosomal protein L39 like)
- PMM2 (phosphomannomutase 2)
- DKC1 (dyskerin pseudouridine synthase 1)
- MNAT1 (MNAT1 component of CDK activating kinase)
- NIBAN1 (niban apoptosis regulator 1)
- DNAJC22 (DnaJ heat shock protein family (Hsp40) member C22)
- ZNHIT3 (zinc finger HIT-type containing 3)
- CORIN (corin, serine peptidase)
- AQP4 (aquaporin 4)
- TJP1 (tight junction protein 1)
- IVNS1ABP (influenza virus NS1A binding protein)
- COPS8 (COP9 signalosome subunit 8)
- ARTN (artemin)
- NPRL3 (NPR3 like, GATOR1 complex subunit)
- CTTN (cortactin)
- CRK (CRK proto-oncogene, adaptor protein)
- EML3 (EMAP like 3)

Gene list: CPC006 SKM1 6H-emetine dihydrochloride hydrate (74)-0.63
